Organism: Homo sapiens
Source: Harmonizome dataset CM4AI KOLF21J CRISPRi Gene Perturbation Atlas
Set type: gene perturbation
Association: gene-gene perturbation associations by differential expression of gene A following perturbation of gene B
Measurement: gene expression by RNA-seq

Increased expression (396):
PCDHGC3, TMEM156, RTN4RL1, ANO4, ABCC11, GAGE10, SLA2, ADAT3, TNFRSF6B, TTC21A, ORM2, MYF6, CASS4, SCGN, LTB, FXYD2, MEIG1, NR2F2, PRSS27, GRIN3A, IL17D, CNTFR, RAMP3, ABHD15, MYPN,
EFCC1, CCDC38, INSL6, FOXR1, ACSM1, DRP2, KMO, GABRA4, RPA4, EPOP, OPRM1, MAP3K4-AS1, DCDC2B, OR14A2, SLC22A16, CLIP4, ACR, IL37, PYDC1, LURAP1L, HRH4, ZMYND15, CD34, HSPB2, MMRN2,
IL31RA, WNK4, ZACN, ERAS, DBX1, CD86, LRRC74B, TFPI, HMX2, ADGRF3, DEFB134, PCDHA5, MAP1LC3C, ARMCX6, LIPM, PSORS1C1, ACKR1, DDX47, TUBA3D, TGM1, EFHB, KCNJ13, NUTM2F, ATP6V0D2, LRRC38,
PTPRC, PDE6C, PLCH1, CPB1, UGT1A8, F2, ANKK1, SYCE3, FGL2, CELF2, TMEM121, SLC46A1, PNOC, OR52B2, MS4A18, PCDHB7, BMP8B, GPR20, PEAR1, CXCL2, CXCL1, GRXCR2, TRPV4, TM4SF1, NCKAP1L,
GSG1, NPIPA7, FIGNL1, SLC6A7, DNAJC5G, CHADL, RASL10A, SGCA, FGF9, PCDHGA12, PCDHGA11, HRC, RHOV, GAD1, CARD18, ETV2, LBX2, OR52H1, TAS2R19, ACOT12, RASSF6, LGALS9, SULT6B1, ASGR2, TMC2,
GPR52, KRTAP13-4, OSTN, CFAP47, FSHR, PTPN20, KCND3, BDKRB2, ITGB7, CRYBA1, ZGLP1, TMEM31, IDI2, BCL2L15, KLK3, LY6H, C22orf42, EVPLL, HK3, BCO1, RRH, ARL14EPL, HTR3E, NXNL1, REP15,
TEX12, GCSAM, CLEC4A, CD27, HAO2, ALKAL1, CATSPERZ, TENT5D, TTC29, SMPD1, CFAP299, ZPBP, CTXND1, PNMA8C, DRC3, OTOS, KY, RGS8, GASK1B, QRFP, CLDN14, PFN4, LGALS14, CLUL1, C2orf72,
TSPAN19, GPX6, UNC93A, OR52N2, SLC22A8, FCGR2A, GAL3ST2, ACOX2, ZIC4, OR2A14, ARHGAP20, NHLRC1, TLR2, TLR7, C18orf63, REC114, PCDHGB1, OR2AT4, BAIAP3, TMEM150B, PLA2G4E, ARHGAP9, BTNL8, ANXA10, ERMN,
SMIM22, LRRC32, ULBP1, NPIPB15, CST4, ZAN, BLNK, WFDC8, TIGD3, LCN2, PTCHD3, ADPRM, MYOC, HTR1E, PRR18, TREH, KCNS1, KLRF1, C6, C16orf78, CERKL, PLEK2, SBSN, EPHA4, IL1RAPL1,
GRM5, FAM168A, PRTG, IKBIP, TMEM88, CAMK2G, UBTD2, TMOD3, DAB1, DPP10, MAPK10, ABCC3, ZNF43, SFRP1, VIM, SPATA45, PEX11G, UNC5B, TMEM106B, RNF43, DYNC2H1, MBIP, ERBIN, PPP1R3F, SUFU,
PPP2R2B, CASP8AP2, KCTD8, SHOC1, VPS37B, WWOX, C11orf65, STEAP2, ZEB2, ASXL1, NICOL1, CHODL, TEAD1, RNF24, P3H2, RHBDL3, FGFR1, EDRF1, TMEM61, AKAP9, B9D1, LY6S-AS1, TMEM132E, TENM4, CDH2,
MEIS2, MEX3A, COL12A1, LBR, S100A4, THOC1, VAT1L, AGO4, SLC16A12, MACROH2A2, PKNOX2, NRIP1, NAP1L5, TRIM54, DUSP6, MMP23B, CAMK2D, TENM3, A4GALT, PELI3, ATP2A1, PVALEF, SGMS2, TEX11, WNT4,
SOX6, TCEA1, HPD, CST1, PDE10A, ZNF692, RAB3C, FAM193B, GREB1L, ADGRL2, ZNF675, VANGL1, SIPA1L2, USP3, AUTS2, SYP, CSMD1, STX5, VPS13A, CLPB, DYNC2I1, COL2A1, MSI2, GAS6, HMGN2,
SMC6, PREX1, LARP1, PKIB, BLTP2, JUP, HNRNPA0, KCNH5, PPFIBP1, CCDC157, PCMT1, CXXC4, ATAD5, ANTXR1, MAP6, GCNT1, ADAMTS10, PNMA2, ROBO2, CCDC32, NRP2, ARL4C, TMEM38B, HNRNPD, NAALADL2,
ZNF367, CDH4, TRAPPC5, CDH23, GFRA1, SORBS2, GSDMB, DYNLL1, ZNF417, PPP1R1B, FUT8, SPDL1, CLGN, MRPL30, CENPE, CAMK4, GRAMD1B, SENP6, GRIK2, CXXC5, PRKCSH, IPO7, KLF12, LRRC37A, CCDC28B,
NEK5, YPEL3, NKAIN3, ZNF837, HPF1, TSPAN15, SLC51A, ARID1B, KIRREL1, LRRC37A3, SLC30A9, ODF2, MGAT4C, TRAPPC6A, ARHGEF17, DAZL, BAG6, SLC35F1, FGFBP3, CKAP2, ADGRL3

Decreased expression (216):
BCAN, PPP1R3D, P2RY2, SOWAHD, SYPL2, SMAD9, ZNF703, CC2D2B, ASPG, HSH2D, KLHL35, HPX, GART, CD248, CBX8, RPL3L, FAM133A, GRM1, COL6A3, VWA5B1, TMEM233, AHSG, CIMAP2, OR1F1, ADM5,
TP53TG5, LRRC66, LRBA, LCN10, TTC39C, NPSR1, SEMA4F, TEX29, TXLNB, MAOB, GAL, GDPD5, MYH3, CAPN9, ELMO3, CLEC4G, UCMA, CARMIL3, PARP9, MAMSTR, RAPSN, IL4I1, THSD8, ATP5F1B, SOCS1,
PFAS, RPL14, EPPK1, NOL6, GRID2, NTNG1, CHST9, RRM2B, ZBTB44, UNC13D, PWP1, CKMT1B, SRI, PRR13, PDZD4, MAP2K3, CYB5A, PRAF2, ETV4, EHD3, PCIF1, BACH2, PHF21B, FAM162B, FOXO4,
STAC2, MCF2, SIX4, EMC3, CSRP1, RAB11FIP4, COPS7A, GNL3, SLC25A5, CDS1, FAM169A, RDH12, PEX1, TGFBR3L, TSPEAR, GHR, ABRAXAS1, DLGAP2, CSPG5, SCX, NEIL1, PPP1R36, NEURL1, MRPL32, RPS12,
ANKRD39, EXO5, CSF2RA, RBMS2, MITF, SEPTIN4, MED21, TRAPPC8, RPL22L1, ICA1, TBC1D8, P4HA3, RFXAP, CTNND1, ZNF576, F11R, GFPT1, PGGT1B, SLC26A6, PDE6B, COMMD4, YBX3, NCOA3, JARID2, LRRC47,
JAKMIP3, BCL11B, PTPN6, FAM124B, LAPTM4B, PAQR4, KCNV2, GFRA2, C11orf68, POLR3E, EXD2, RPLP0, C8orf76, RPS3A, NDUFA13, SSB, NTM, FBXO28, CACNA2D3, CCDC61, CHAC2, WDR89, EEF1B2, RPS8, GPSM2,
FKBP4, SDHC, DDX24, EDIL3, RGS9, DRC9, RBPJ, SLC2A14, CDC42EP1, ZNF578, MACROD1, LSM12, RPS7, PHC1, UGP2, PMS1, ATP6V1E1, OLFM2, SARAF, UTRN, NANOG, CCDC77, KDM5B, P2RY1, QRICH1,
HCN1, SHLD2, IFT46, IRF2BP2, ENPEP, MCM7, BICDL2, RAN, FARSA, L2HGDH, RYR2, SLC25A16, GCHFR, DHRS1, BCAS2, ADCY2, PTMA, YIPF5, NPIPB4, TMEM9, TEX14, CACNG6, NFKBIE, WFDC3, CTDSP1,
TRIM14, PPFIA1, RPL9, RACK1, RPL7A, CALM1, ENPP1, ACTR6, RPA1, RPL15, NMNAT3, GLB1L3, ADAMTS6, SKP2, SNAPC2, KDM4C

Gene list: PRDM14
PR domain containing 14. This gene encodes a member of the PRDI-BF1 and RIZ homology domain containing (PRDM) family of transcriptional regulators. The encoded protein may possess histone methyltransferase activity and plays a critical role in cell pluripotency by suppressing the expression of differentiation marker genes. Expression of this gene may play a role in breast cancer. [provided by RefSeq, Dec 2011] (NCBI Entrez Gene Database, 63978)
